Up-regulated Genes In Brainstem Of HD Q175 Mice PMID26900923
Mus musculus, Enrichr library HDSigDB Mouse 2021

Study: PMID:26900923
Set type: gene signatures collected for Huntington's disease research
Resource: https://www.hdinhd.org/

Genes (453):
Aass Abca1 Abca2 Abcg1 Abhd1 Abl1 Acap2 Acot1 Acsbg1 Acss3 Acy3 Ada Adam10 Adam17 Adgrg6 Ado Afap1 Alcam Aldh3b1 Angpt1 Ankrd13a Ankrd40 Ankub1 Anln Ano10
Anp32e Antxr1 Anxa5 Apbb1ip Apbb2 Apln Aplp1 Aplp2 Apod Apool Arfgap3 Arfip1 Arhgef10 Arhgef2 Arhgef37 Arpc1b Arsb Atf5 Atl3 Atp10b Atp11a Atp7a Atp9a AW551984 B2m
Baz2b Bcas1 Bche Bcor Brinp3 Bst2 Cacna2d4 Card19 Carhsp1 Ccbe1 Ccdc88a Ccdc9b Ccl3 Ccnd2 Cd82 Cdh11 Cdh19 Cdkn1c Cflar Chd7 Chdh Chn2 Chp2 Chst3 Cilk1
Cldn14 Clec7a Clic4 Cnksr3 Cnn3 Cntn2 Cobll1 Col9a2 Col9a3 Cox6b2 Cox7a1 Cpox Cpt2 Cpxm2 Creb3l2 Csad Cst7 Ctnna1 Ctnnd1 Cyb5r2 Cyth1 Ddr1 Ddx60 Decr1 Dennd11
Dipk1c Dipk2a Dixdc1 Dll1 Dmrta1 Dnah8 Dock9 Dpysl5 Dscaml1 Dsel Dusp15 Dusp3 E2f2 Ech1 Eda2r Egln3 Ehd1 Eid1 Elavl3 Elf1 Ell2 Elovl2 Emilin2 Enpp1 Enpp3
Enpp6 Epb41l2 Erap1 Esr1 Etv1 Etv4 Etv5 Evi2a Eya4 Ezr Faah Fam120c Fam234a Fbxl3 Fbxo32 Fcgr2b Fgd3 Fgf1 Fgf7 Fibin Fkbp14 Folh1 Foxo1 Foxo4 Frmd4a
Gab2 Gadd45a Galnt10 Galnt11 Galnt4 Galnt6 Galnt7 Gbp11 Gca Gdpd5 Gfra1 Gid4 Gjc2 Glcci1 Gnb4 Gng11 Gng12 Gpr155 Gpr62 Gpsm2 Greb1 Grhpr Grk4 Gsn Gtf2e1
Gtf2i Hadha Hbegf Hfe Hhip Hip1r Hoxa6 Hoxa9 Hoxd9 Hsd17b4 Hsdl2 Htra3 Ifi27l2b Ifi44 Ifih1 Ifit1bl1 Ifit2 Ifit3 Igfbp4 Ikzf2 Il12rb1 Il17b Il17rb Inka2 Inppl1
Ints4 Irf7 Itgad Itgav Itgax Itprid2 Jak2 Jam2 Jam3 Jup Kctd10 Kctd12 Klhl2 Kndc1 Ktn1 Lad1 Lamp2 Lcorl Lctl Ldlrad3 Lgals3bp Lgi3 Lhfpl2 Lima1 Limd1
Lipe Lix1l Lmntd1 Lpar6 Lrch3 Lrig3 Lrp10 Lrrc4 Lrrc42 Lrrc8d Lrrn1 Lrrtm3 Macrod1 Maml2 Marchf1 Marchf8 Marcksl1 Masp1 Megf10 Mest Mfsd2a Mif4gd Mkrn1 Mlh3 Mpp2
Mybpc1 Myo1d Myo1e Ncan Nckap5 Nde1 Ndp Nek7 Nek9 Neo1 Nf2 Nfe2l2 Nfe2l3 Nfib Nfya Nipal3 Nmi Nod1 Notch1 Npc1 Olig1 Olig2 Omg Osbpl5 Otud7b
Oxsr1 P2rx4 P2rx7 P4ha3 Pak2 Pard3 Parp12 Pbxip1 Pcdh15 Pcdhga10 Pcdhga11 Pcdhga9 Pcdhgb1 Pcdhgb2 Pcolce2 Pdgfd Pdlim5 Pdzrn4 Peli1 Pfpl Phactr1 Phactr4 Phf21a Pigh Pla2g4a
Plcg2 Pld1 Plpp2 Plppr5 Plxdc2 Plxnb3 Pmm2 Poc1a Polr2a Pon2 Pon3 Pou3f3 Ppl Ppp2r3a Ppp6c Prag1 Prex1 Prkcq Prkd3 Prox1 Prps2 Prrg1 Psat1 Ptk2 Ptpn13
Rab20 Rab31 Rag1 Rasal2 Rb1 Rbl2 Rdm1 Rdx Reep3 Retreg1 Rftn2 Rhobtb3 Rhoj Rnf130 Rnf144a Rnf43 Rngtt Rnpep Ror2 Rp2 Rps6ka5 Rrbp1 Rrm2b Rubcn S100b
Sack1b Sall1 Satb1 Scamp2 Sec24d Selenot Sema3d Sema4d Serinc5 Sertad2 Sft2d2 Sgpp1 Sh3bgrl Sh3bp5 Sh3d19 Sh3glb1 Sh3tc2 Shc4 Sirt2 Skap2 Slc12a2 Slc13a5 Slc34a3 Slc37a3 Slc45a3
Slc4a1ap Slc4a2 Slc67a1 Smad3 Smoc1 Smurf2 Snx18 Sox8 Spata13 Spata2 Spns2 Spop Srebf1 Srpk3 Ss18 Stag2 Stam2 Stat1 Strn Sulf2 Syne3 Syngr2 Tasor Tbc1d8b Tbc1d9b
Tcf12 Tcf4 Tex261 Tfdp2 Thbs2 Thsd1 Thsd7a Tjp2 Tln1 Tm7sf3 Tmc3 Tmc6 Tmcc3 Tmed5 Tmed7 Tmem144 Tmem150a Tmem185b Tmem268 Tmem278 Tmem98 Tmprss5 Tmtc2 Tnfrsf13c Tnni1
Tns3 Top2b Tor1aip1 Traf6 Trak2 Trim25 Trim56 Trip4 Tspan15 Txndc16 Ubl3 Ugp2 Usp18 Usp25 Usp54 Vash1 Vmac Vxn Wasf2 Wipf1 Wls Wnt3 Xaf1 Zcchc24 Zer1
Zfand6 Zhx2 Zmpste24
